Organism: Mus musculus
Source: Enrichr library HDSigDB Mouse 2021
Set type: gene signatures collected for Huntington's disease research
Resource: https://www.hdinhd.org/

Genes (1589):
Aamdc, Aamp, Abat, Abcf1, Abhd17a, Abhd6, Abhd8, Abi1, Abi2, Ablim2, Abt1, Abtb1, Acd, Acot8, Actn1, Actr8, Acvr1c, Acy1, Adamts2, Adamtsl5, Adar, Adck1, Adcy5, Add1, Add2,
Adgrb1, Adipor1, Adora2a, Aebp2, Aen, Aff3, Agap2, Agap3, Agfg2, Aggf1, Ago4, Agpat1, Agpat3, Agtpbp1, Ahcyl1, Ahdc1, Aip, Ak1, Akap6, Akap9, Akt2, Aldoa, Alg1, Alk, Alkbh7,
Ampd2, Anapc15-ps, Anapc16, Anapc2, Ankk1, Ankrd11, Ankrd13a, Ankrd34a, Ankrd34b, Ankrd35, Anks1b, Anks6, Ano3, Ap1s1, Ap2a1, Ap2a2, Ap2m1, Ap2s1, Ap3d1, Apbb1, Araf, Arel1, Arf1, Arf5, Arfip2,
Arhgap20, Arhgap33, Arhgdia, Arhgdib, Arhgef12, Arhgef15, Arhgef4, Arhgef40, Arhgef9, Arl15, Arl2, Arl3, Arl8a, Armc9, Arpc2, Arpc3, Arpc4, Arpc5l, Arpp21, Arrb1, Asb6, Asic4, Asphd2, Ass1, Atf6,
Atg13, Atg16l1, Atp2a2, Atp2b1, Atp2b2, Atp6v0d1, Atp6v0e2, Atp6v1c1, Atp6v1e1, Atp6v1f, Atp6v1g2, Atxn1, Atxn7l2, B3gat1, B3gnt2, B4galnt1, B9d1, B9d2, Babam1, Bace2, Bag1, Bag5, Bag6, Bahd1, Baiap2,
Banf1, Bank1, Bap1, Bax, Bbs4, Bccip, Bcl11b, Bcr, Bcs1l, Bend7, Best1, Bloc1s1, Blvra, Blvrb, Bmerb1, Bola1, Borcs5, Borcs6, Brd7, Brdt, Brf1, Brf2, Brinp1, Brk1, Brms1,
Brsk1, Bsdc1, Btbd2, Btrc, Bud23, Bysl, C2cd2l, C2cd5, Cacna1c, Cacna1i, Cacna2d3, Cacnb1, Cacnb2, Cacnb3, Cacng2, Cacng3, Cacng8, Calm1, Calm3, Caln1, Caly, Camk1d, Camk2b, Camk4, Camkk2,
Camkv, Camta2, Cap1, Cap2, Caprin1, Carm1, Cavin3, Cbfa2t2, Cbr3, Cbx3, Cbx7, Cby1, Ccdc107, Ccdc12, Ccdc124, Ccdc134, Ccdc137, Ccdc181, Ccdc28b, Ccdc32, Ccdc71, Ccdc85b, Ccdc92, Ccdc92b, Ccl25,
Ccm2, Ccndbp1, Ccng2, Ccnk, Ccpg1, Cct7, Cd4, Cdc123, Cdc34, Cdc37, Cdc42bpb, Cdcp1, Cdh13, Cdin1, Cdip1, Cdipt, Cdk10, Cdk11b, Cdk16, Cdk2ap2, Cdk4, Cdk5, Cdk5r2, Cdk5rap1, Cdkl5,
Cdpf1, Cebpa, Celf1, Celf3, Celf5, Cenpu, Cenpv, Cep104, Cep126, Cep128, Cep19, Cep63, Cerox1, Cers1, Cfap20, Cfap36, Cfap410, Cfdp1, Cfl1, Chchd1, Chchd10, Chchd3, Chchd5, Chd4, Chid1,
Chka, Chmp2a, Chmp3, Chmp4b, Chmp7, Chn1, Chrm1, Chst1, Chtop, Ciao2a, Ciao2b, Ciao3, Cipc, Cisd1, Cit, Cited4, Ckb, Clasrp, Clec16a, Clip4, Clk3, Clns1a, Clpp, Clptm1, Clta,
Clvs1, Cndp2, Cnr1, Cnst, Cntnap1, Coa3, Coa6, Coa8, Cobl, Coch, Cog1, Cog4, Cog5, Cog8, Cope, Copg1, Cops6, Cops7a, Copz1, Coq2, Coq4, Coq6, Coq9, Coro2b, Cox10,
Cox11, Cox4i1, Cox7a2, Cox8a, Cpa2, Cplx1, Cplx2, Cpne2, Cpne5, Cracdl, Crcp, Creld1, Crip2, Crmp1, Crtc1, Crym, Csad, Cstf1, Ctbp1, Ctcf, Ctnna1, Ctnnd2, Ctsb, Ctsz, Cttnbp2,
Ctxn1, Cuedc2, Cux1, Cx3cl1, Cyfip2, Cyld, Cyp46a1, Cystm1, Cyth2, Czib, D2hgdh, Dab2ip, Dach1, Dap3, Dapk1, Dapk3, Dazap2, Dbn1, Dbnl, Dcaf11, Dcaf6, Dcaf8, Dclk2, Dclk3, Dcph1,
Dctn1, Dctn3, Dctpp1, Ddit3, Ddit4l, Ddn, Ddrgk1, Ddx11, Ddx23, Ddx24, Ddx56, Dennd11, Deptor, Derl3, Dffa, Dgkb, Dgkh, Dgki, Dglucy, Dguok, Dhrs7b, Dhx38, Diras2, Dlg4, Dlgap2,
Dlgap3, Dlx6, Dmac2, Dmkn, Dmtf1, Dmtn, Dnaaf19, Dnah1, Dnai4, Dnajb2, Dnajb5, Dnajc30, Dnajc4, Dnajc7, Dnajc8, Dnase1, Dnhd1, Dnlz, Dnpep, Doc2b, Dock4, Dok4, Dpf1, Dpy19l3, Drc4,
Drd2, Dtnb, Dusp14, Dusp18, Dxo, Dym, Dync1li1, Dynll1, Dzip1l, Ebag9, Ebna1bp2, Ece1, Edf1, Eef1a2, Eef1b2, Eefsec, Eepd1, Efnb3, Efr3b, Eftud2, Egln2, Egr1, Egr2, Egr3, Ehmt2,
Eif1, Eif2ak1, Eif2b2, Eif2b5, Eif3i, Eif3k, Eif3m, Eif4enif1, Eif4h, Eif5a, Elapor1, Elk1, Elmo1, Elmo3, Elmod1, Emc7, Eml1, Eml4, Emsy, Eno2, Enoph1, Epb41l1, Epyc, Ercc1, Eri3,
Ermard, Etfb, Evl, Exo5, Exosc10, Exosc4, Exosc5, Exosc8, Extl1, Faf2, Fam110b, Fam114a2, Fam131a, Fam133b, Fam13b, Fam151b, Fam163a, Fam163b, Fam168a, Fam168b, Fam20c, Fam219a, Fam222a, Fam43a, Fam98c,
Fancb, Fance, Fancf, Fastk, Fbh1, Fbll1, Fbxl15, Fbxl16, Fbxl3, Fbxo2, Fbxo42, Fcho1, Fdxr, Fez1, Fgf14, Fgf3, Fgfr1op2, Fhit, Fig4, Fkbp1a, Fkbp2, Fkbp5, Fkbp8, Flywch1, Fmnl1,
Fn3k, Fnbp1l, Fndc9, Fnip2, Foxo1, Foxp1, Frmpd4, Frrs1l, Fsd1, Fst, Fstl3, Fundc1, Fxr2, Gabarapl1, Gabbr1, Gabrd, Gabrg3, Gadd45b, Galns, Galnt17, Galnt18, Galt, Ganc, Gapdhrt2, Garem1,
Gas2l1, Gas7, Gatad2b, Gba2, Gbf1, Gdpd5, Gemin8, Get3, Gfod1, Gfus, Gga1, Git1, Gmpr, Gnal, Gnao1, Gnb1, Gnb1l, Gnb2, Gnb5, Gng10, Gng7, Gnl1, Gnpat, Golga2, Golga4,
Gon7, Gpatch4, Gpd1, Gpm6b, Gpr155, Gpr158, Gpr55, Gpr6, Gpr83, Gpr88, Gprin3, Gps1, Gpx1, Gpx4, Gpx6, Gria1, Grik2, Grin2b, Gripap1, Grm1, Grm3, Grm4, Grm5, Grpel1, Gsg1l,
Gsk3a, Gstm2, Gstp1, Gtf2e2, Gtf2h2, Gtf3c1, Gtpbp6, Gucy1a1, Gucy1b1, Guk1, H2aj, H4c14, H4c2, Habp4, Hagh, Haghl, Haus1, Hdac11, Hdac8, Hddc2, Hddc3, Hdhd2, Hdlbp, Hebp1, Henmt1,
Hey1, Hipk1, Hipk4, Hlf, Hmbs, Hmgcl, Hmgn2, Hmgxb3, Hmox1, Hmox2, Hnrnpab, Hnrnpc, Hnrnph1, Hnrnph3, Hnrnpm, Hnrnpul1, Hnrnpul2, Homer1, Hpca, Hpcal4, Hras, Hrh3, Hrk, Hsf1, Hsp90b1,
Htr1b, Htr1d, Hvcn1, Hyou1, Iah1, Ica1l, Icam5, Idh3b, Ido1, Ier5, Ift25, Ift57, Il17rc, Ilf2, Ilrun, Impa2, Impdh1, Inf2, Inka2, Inpp4a, Inpp5a, Inpp5f, Inpp5j, Inppl1, Ints7,
Ipo13, Ippk, Iqsec2, Isca1, Isy1, Itga5, Itga9, Itgb1bp1, Itm2c, Itpka, Itpkc, Itpr1, Jag1, Jakmip1, Jakmip2, Jcad, Jph3, Jph4, Jsrp1, Kash5, Kat2a, Kat7, Kat8, Katnip, Kazn,
Kbtbd11, Kcnab1, Kcnb1, Kcnd2, Kcnh4, Kcnip2, Kcnj9, Kcnk2, Kcnn3, Kcnq5, Kcns2, Kcnt1, Kctd1, Kctd13, Kctd17, Kdm3a, Kdm3b, Kdm4b, Keap1, Khdrbs3, Kif17, Kif3c, Klc1, Klf16, Klhdc3,
Klhl13, Klhl2, Kpnb1, Krt9, Kxd1, Lamtor1, Lamtor3, Lamtor4, Lamtor5, Lancl1, Lcmt1, Ldhb, Ldhd, Lemd2, Leng1, Leo1, Lin7b, Lingo3, Lmo2, Lmtk2, Lonp1, Lonrf3, Lpcat4, Lrfn2, Lrig1,
Lrrc49, Lrrc59, Lrrc61, Lrrc7, Lrrc73, Lrrk2, Lrrtm1, Lrrtm3, Lrtm2, Lsm12, Lsm14b, Lsm2, Lsm4, Lsm6, Lynx1, Lyrm4, Lzts3, Macroh2a1, Maea, Maf1, Mafa, Man2a2, Map2k1, Map2k2, Map2k7,
Map3k11, Map3k12, Map3k14, Map6d1, Map7, Mapk1, Mapk4, Mapk8ip1, Mapkap1, Mapkapk5, Mapre2, Marchf11, Marchf9, Mark2, Mark3, Mas1, Mast3, Matk, Mbd3, Mbnl2, Mbtps1, Mcrs1, Mdh1, Mdh2, Me2,
Med15, Med25, Med27, Med9, Mef2d, Meis2, Meis3, Mepce, Mettl3, Mfn2, Mgat5b, Mgrn1, Mhrt, Mib2, Mien1, Mier2, Mims2, Mink1, Mkrn1, Mkrn2, Mlec, Mlf2, Mmp17, Mok, Mpdu1,
Mpp3, Mprip, Mras, Mrfap1, Mrpl17, Mrpl18, Mrpl2, Mrpl21, Mrpl23, Mrpl28, Mrpl37, Mrpl47, Mrpl48, Mrpl55, Mrpl9, Mrps10, Mrps11, Mrps21, Mrps35, Mrps7, Mrtfa, Mrtfb, Msantd1, Mta1, Mtch1,
Mtcl1, Mtcl3, Mtg2, Mtln, Mtmr11, Mto1, Mttp, Mvk, Mxd1, Myh10, Myh14, Myh7, Myl6, Myo18a, Myo5b, Myt1l, Naa10, Naa38, Nadk, Napa, Nat14, Nat9, Ncaph2, Nckap1, Ncoa5,
Ncs1, Ndel1, Ndfip2, Ndufa10, Ndufa3, Ndufb10, Ndufb11b, Ndufb7, Ndufb8, Ndufs2, Ndufs3, Ndufs5, Ndufs6, Ndufs7, Ndufs8, Ndufv3, Necab1, Necab2, Nedd4l, Nedd8, Neto2, Neurl4, Nfe2l1, Nfkbil1, Nfs1,
Nfx1, Nfyc, Ngdn, Ngef, Nhp2, Nicn1, Nipal3, Nit2, Nlgn1, Nmnat1, Nmnat2, Nnat, Noc2l, Nol9, Nolc1, Nomo1, Npas2, Nprl2, Nptn, Nr2f6, Nr3c1, Nrde2, Nrep, Nrgn, Nrsn2,
Nrxn3, Nsg1, Nsg2, Nsmaf, Nsmce4a, Nsun2, Nsun5, Nt5c1a, Nt5e, Ntrk3, Nudc, Nudt18, Nudt2, Nudt3, Numb, Nup54, Nutf2, Ogdh, Opa3, Oprd1, Oprm1, Osbp2, Osbpl8, Oscar, Ostc,
Otub1, Otud7a, P4hb, Pacs1, Pacsin1, Pacsin2, Paip2, Palm, Pan2, Park7, Parp1, Pbx2, Pcbp2, Pcbp3, Pcdha10, Pcdhga8, Pcmtd2, Pcp4, Pcp4l1, Pcsk2, Pcyox1l, Pcyt2, Pde10a, Pde1b, Pde4dip,
Pde7b, Pde8b, Pdf, Pdp1, Pdpk1, Pdrg1, Pdxk, Pdzd4, Pef1, Peli2, Penk, Pex14, Pex16, Pex5, Pfdn5, Pfdn6, Pfkfb3, Pfn1, Pgbd5, Pgr, Pgs1, Phactr1, Phactr3, Phb2, Phf24,
Phf5a, Phrf1, Phyhip, Pi4k2a, Pi4kb, Pias4, Picalm, Pik3r2, Pik3r4, Pin1rt1, Pip5k1c, Pisd, Pitpnb, Pkd2l2, Pkig, Pkm, Pkmyt1, Plcb1, Pld3, Pld5, Plekha5, Plekhb2, Plk2, Plk5, Plppr3,
Plvap, Plxdc1, Plxnd1, Pmepa1, Pml, Pmpca, Pnisr, Pofut2, Pofut4, Poldip3, Polg, Poll, Polr2c, Polr2d, Polr2e, Polr2f, Polr2g, Polr2i, Polr2j, Pomp, Pop5, Por, Ppa1, Pphln1, Ppil2,
Ppm1a, Ppme1, Ppp1ca, Ppp1r10, Ppp1r12b, Ppp1r12c, Ppp1r14bl, Ppp1r16b, Ppp1r1a, Ppp1r1b, Ppp1r2, Ppp1r21, Ppp1r37, Ppp1r7, Ppp1r8, Ppp1r9b, Ppp2ca, Ppp2r2a, Ppp2r5a, Ppp2r5b, Ppp2r5d, Ppp3ca, Ppp4r4, Ppp6r1, Pqbp1,
Praf2, Prcc, Prdx5, Preb, Prelid1, Prex1, Prima1, Prkcb, Prkce, Prkcz, Prkd1, Prmt2, Prpf19, Prrt1, Prrt2, Prrt3, Psd, Psma7, Psmb2, Psmb4, Psmb6, Psmc5, Psmd2, Psmd4, Psmd7,
Psmd8, Ptcd1, Ptch2, Ptk2b, Ptk7, Ptms, Ptov1, Ptpn11, Ptpn5, Ptpn7, Ptprm, Ptrhd1, Pum3, Pxdn, Pygm, Pyroxd1, R3hdm2, R3hdm4, Rab11b, Rab15, Rab24, Rab35, Rab36, Rab5c, Rab5if,
Rab6b, Rabl3, Rabl6, Rac1, Rack1, Rad1, Rad23a, Rad9a, Ralbp1, Raly, Ramp1, Rap1gap, Rap1gap2, Rapgef2, Rarb, Rasd2, Rasgef1a, Rasgrp1, Rasgrp2, Rasl11b, Rassf3, Rbfa, Rbfox1, Rbfox3, Rbm10,
Rbm17, Rbm20, Rbm34, Rbm39, Rbm7, Rcan2, Rcl1, Rcn1, Reep2, Relt, Rerg, Rexo1, Rexo4, Rfc5, Rflnb, Rfng, Rgl1, Rgs10, Rgs12, Rgs14, Rgs20, Rgs4, Rgs7bp, Rgs9, Rhobtb2,
Rhot2, Ric8b, Rilp, Rilpl1, Rims2, Rin1, Rit1, Rmnd1, Rmnd5b, Rnf111, Rnf126, Rnf144a, Rnf145, Rnf166, Rnf187, Rnf214, Rnf227, Rnf32, Rnf34, Rnf40, Rnf44, Rnf6, Rnls, Rnps1, Rogdi,
Romo1, Rpl18, Rpl18a, Rpl26, Rpl36, Rpl37a, Rpl38, Rpl6, Rpl7, Rpl7a, Rpl8, Rplp0, Rplp2-ps1, Rpn2, Rpp38, Rprd1a, Rprml, Rps10, Rps15, Rps19, Rps19bp1, Rps5, Rps6ka4, Rps9, Rpusd1,
Rragc, Rrp1, Rrp1b, Rrp7a, Rspo1, Rtkn, Rtn2, Rundc1, Rundc3a, Rxrb, Rxrg, Ryr3, S100a10, S100a6, Sae1, Safb2, Samd1, Sar1a, Sart1, Saxo6, Saysd1, Sbds, Sbf2, Sbk1, Sbsn,
Scand1, Scarb1, Scmh1, Scn2b, Scn4b, Scnm1, Scrn1, Scrn3, Scyl3, Sdcbp2, Sdccag8, Sdf4, Sdr39u1, Sec13, Sec14l1, Selenom, Selenos, Selenow, Sema3e, Sema6b, Sema7a, Senp2, Septin5, Set, Sf3b2,
Sfswap, Sft2d1, Sgip1, Sgpp2, Sgsm2, Sgta, Sgtb, Sh2b1, Sh2d5, Sh3bgrl3, Sh3gl3, Sh3glb2, Sh3rf2, Shank3, Sharpin, Shb, Shc3, Shisa9, Sipa1l3, Slc25a11, Slc25a19, Slc25a26, Slc2a13, Slc30a6, Slc35f1,
Slc35f6, Slc38a10, Slc41a1, Slc4a4, Slc61a1, Slc7a4, Slc8a2, Slc9a5, Slit3, Slitrk2, Slmap, Slx1b, Smad4, Smap2, Smarcal1, Smarcb1, Smarcc2, Smarcd1, Smarcd3, Smc1a, Smdt1, Smg1, Smg5, Smim15, Smim20,
Smn1, Smurf1, Smyd5, Snapc2, Snca, Snf8, Snph, Snrnp35, Snrnp70, Snrpa, Snrpd2, Snrpd3, Snu13, Snw1, Snx17, Snx19, Snx25, Snx27, Snx3, Snx8, Snx9, Sod1, Sorcs2, Sp2, Sp7,
Spata2l, Spats2, Specc1, Speg, Spock3, Spred3, Sprtn, Sptb, Sptbn2, Sptbn5, Srcap, Srebf2, Srp68, Srp72, Srpk1, Srrm2, Srrm3, Srrt, Srsf11, Ssna1, Ssu72, Ssx2ip, St13, St8sia2, St8sia3,
Stard3, Stip1, Stk16, Stk25, Stk32a, Stmn4, Stoml2, Stox1, Strit1, Strn4, Stub1, Suclg1, Suds3, Surf2, Sv2c, Sybu, Sympk, Syndig1, Syndig1l, Syngap1, Synpo, Synpo2, Syt12, Sytl5, Tacc1,
Taco1, Tada1, Tada2a, Taf10, Taf12, Taf3, Taf8, Tafa5, Taldo1, Taok2, Tars2, Tasp1, Tbc1d10a, Tbc1d10c, Tbc1d17, Tbc1d20, Tbc1d2b, Tbc1d8, Tbcc, Tbrg1, Tceal3, Tcf25, Tcf7, Tcf7l1, Tcof1,
Tdrd7, Tecpr1, Tef, Tesc, Tesk1, Tex2, Tfpt, Tgfa, Thap1, Thap4, Thap7, Thpo, Thra, Thrap3, Tiam2, Timm13, Timm44, Timm8b, Tle5, Tln2, Tlnrd1, Tmc8, Tmed1, Tmem132a, Tmem138,
Tmem143, Tmem158, Tmem179, Tmem198, Tmem200b, Tmem205, Tmem234, Tmem259, Tmem59, Tmem70, Tmf1, Tnk2, Tnpo3, Tomm34, Tomm40, Tomt, Tonsl, Top1mt, Tor1a, Tox4, Tpm1, Tpm2, Tpst1, Tpst2, Tpt1,
Tra2a, Traip, Trak1, Trappc10, Trappc12, Trappc3, Trim11, Trim17, Trim35, Trim62, Trim8, Trim9, Trpm2, Trpm4, Trpt1, Tshz1, Tsnax, Tspan7, Tspyl1, Tsr2, Ttc12, Ttc3, Ttc33, Ttc4, Tti2,
Ttl, Ttll11, Tuba4a, Tubg1, Tubg2, Tubgcp4, Tuft1, Tusc3, Txndc12, Txnl4a, Txnl4b, Txnrd1, U2af1l4, U2af2, Uap1, Uba52, Ubald1, Ube2g2, Ube2m, Ube2r2, Ube2s, Ube2z, Ube3b, Ubl3, Ubl7,
Ubqln1, Ubqln4, Ubtd1, Ubtf, Ubxn1, Ubxn2b, Ubxn6, Ufl1, Uimc1, Unc79, Upb1, Upf2, Upf3a, Uqcc1, Uqcc2, Uqcr11, Uqcrh, Uqcrq, Usf1, Usf2, Usp21, Usp45, Usp5, Utp23, Utp25,
Utrn, Uvssa, Vat1l, Vhl, Vma22, Vmp1, Vps26b, Vps4a, Vps53, Vps72, Vrk1, Vrk3, Vti1b, Wasf1, Wbp2, Wdr18, Wdr45b, Wdr82, Whr1, Wipf2, Wipf3, Wipi2, Wnt8b, Wrap53, Wsb2,
Wwc1, Xab2, Xpnpep3, Xpo7, Xxylt1, Ybx1, Yipf1, Yju2, Ykt6, Ypel2, Ypel5, Ywhab, Zbtb14, Zbtb17, Zbtb4, Zbtb46, Zbtb48, Zbtb7a, Zc3h10, Zc3h18, Zcchc17, Zcrb1, Zcwpw1, Zeb1, Zfand2b,
Zfyve1, Zfyve28, Zmat2, Zmiz2, Zmym3, Zmynd11, Zmynd8, Znfx1, Znrf1, Zranb2, Zscan26, Zswim4, Zswim5, Zswim6

Gene list: Genes Down-Regulated In iSPNs Of zQ175DN Vs HdhQ20 PMID32681824
Study: PMID:32681824
